Silenced gene: VARS1
Species: Homo sapiens
Database: CM4AI KOLF21J CRISPRi Gene Perturbation Atlas, Harmonizome

Up-regulated genes (46):
A2M ATG16L2 B3GNT7 CCDC126 CELA3B CEMIP CLDN12 CPS1 CYP19A1 DNER EPS8 FGF19 FMNL1 FMO5 GALM GPR82 H4C6 IZUMO2 KLF11 LARP7 LRP1B MZF1 NIT2 NRCAM PLD2
SARS2 SFT2D3 SKIC2 SLC27A1 SLC39A8 SLC48A1 SMIM31 SNTG1 STK32B SULT1A1 SYF2 TPH2 TPK1 ZDHHC19 ZFX ZNF157 ZNF17 ZNF214 ZNF491 ZNF526 ZNF530
